KDR KD HUMAN GSE61178 SAMPLE 2589
Homo sapiens, KEA3, kinase perturbations GEO library

Content: genes that change after a single kinase is perturbed (GEO study)

Genes (336):
EIF4H, REEP5, PUM3, KPNB1, RBPMS2, FH, CTNNAL1, PRNP, RPS27A, RPL35, VIM, LGALS1, SPDL1, MTCH1, LSM4, POM121C, AIDA, ATP5F1B, CKAP4, YWHAH, PAQR4, RPL3, RPS15, CCT7, EPDR1,
TUBB, CDC45, GARS1, TM4SF1, POLE3, CDH2, SCRN1, LASP1, UBE2C, MTPN, AMY1C, UBE2M, ECT2, SOX21, RPS6, PPA1, POMGNT1, ANP32B, SNHG6, ACTB, HEXB, DNLZ, WDR1, PSMB1, ALG3,
PMP22, RPL6, DDX39A, MYDGF, DNAJA1, EMP3, SRP72, DHCR24, NUP88, MRPL17, UBAC1, C1QBP, CYB5B, GEMIN4, EHD4, VCAN, SEMA3A, NAP1L4, LOC644936, EPN1, FAM120A, RPS5, TUBA1C, PDHB, PRDX3,
MCM7, METAP2, ZNF358, WDR18, MELK, CCNA2, REXO2, EIF3H, HS3ST3A1, CCND1, DMAC2, EGLN2, OAZ1, EFEMP1, BAG3, SRSF2, FAF2, TNFRSF12A, SEPTIN9, RAB5IF, MALSU1, HSPA8, AIF1L, PLIN3, RPL13AP20,
NOP53, PRSS35, EIF3B, NIP7, CCN1, YBX3, TOMM40, DEK, VCP, DNMT1, H4C3, AKR1B1, RPS8, GTPBP4, CYC1, CDK6, CTXN1, COMT, VAMP7, RPLP1, DBNL, PTBP1, SLC44A2, AXL, CNDP2,
MARCKS, GSPT1, SLC75A1, TFRC, CRYAB, CYB5R3, VPS35, MAN2B2, STK3, ZFAND2A, PTK2, XRCC6, COL1A2, SLC52A2, UBB, HSP90AB1, BTBD2, SDAD1, ARHGAP21, PAICS, GDI2, MRPL13, SYNCRIP, CD44, AP1M1,
BIRC5, IRX3, GHITM, PRMT1, PSMC3, TUBB4B, ACTG2, RPL30, RBM23, HMGN1, CALM3, UHRF1, ITGB1, AARS1, TTF2, LSM7, EBNA1BP2, HCFC1, PPP1CC, SOX18, ATP6V1G1, ENY2, RBM22, LAPTM4B, CDCA5,
SUMF2, MAMDC2, BOP1, LSM2, MRPL41, LDLR, HNRNPD, CHCHD2, NCLN, PIK3R2, NUP62, ARL2BP, RPS21, PTDSS1, SGCE, BRAT1, BMI1, GLTP, TNS3, CCN2, TPD52L2, SERPINE2, SAE1, H2AZ1, CAVIN1,
MRPS24, LYPD1, GOT2, PARP1, PFN1, CCNF, EEF1G, HDAC1, PPP6C, RPS20, DNAJC9, KLF6, FSCN1, PLOD3, TMEM14C, RPS23, RPL13A, HSPB1, DENND10, TXLNA, AIMP2, SCG2, DRAP1, ATP6V0E2, DBNDD2,
AP2S1, E2F4, TYMS, GPX1, PHGDH, CCM2, SLIT2, RIPOR1, SLC25A39, SNHG32, CAV1, RABEPK, EIF3E, MCM4, TRAM1, EEF1A2, CCNI, PTTG1IP, EIF4A1, MSRB2, CARM1, LSM5, GLIPR2, CXCL8, AURKA,
SLC25A3, ESYT2, NUP205, GSTO1, FLOT2, RPL12, RPL19, CLPTM1L, HNRNPAB, CMTM7, FOXC1, RAC1, MCM6, EIF2AK1, PSMB6, NIBAN2, SERPINE1, PDXP, FBXO32, LMNB2, PSMD2, ODC1, GATAD2A, CDK2AP1, KDELR2,
SRRT, ATP6V1B2, EZR, SMARCA4, ARPC5, CDC42EP4, TMEM97, EHD1, STMN3, TRIP6, ANXA1, DNAJA2, SLC1A3, VCL, RANBP1, MRGBP, RPS2, TSPAN9, SRSF9, SCARB2, PITX1, GLE1, RPL18A, RRS1, STOML2,
SH3GLB2, YWHAB, TMEM160, IRAK1, THBS1, ARPC1A, TUBA1A, PABPC1, EIF3L, PSMB10, NSMCE4A, PRDM4, TKT, NQO1, PABPC4, SUMO3, UTP4, YARS1, IMPDH2, PUF60, RPL24, PLAU, SUN2, EEF2, CDC37,
RPS9, TK1, SET, TXNDC12, RHEB, PPM1G, UCHL1, CHLSN, TSEN34, GINS2, FN3KRP
